LJP006 HCC515 24H-mitoxantrone-1.11
Homo sapiens, Enrichr library LINCS L1000 Chem Pert

Set type: genes differentially expressed after treatment with a drug or compound
Resource: https://clue.io/

Up-regulated or higher (156):
ABAT, ABCA1, ABCG2, ADGRG2, AKAP8L, APOBEC3G, APOLD1, ARG2, ARHGAP29, ARID4B, ATF3, BAG3, BANK1, BHLHE41, BMP7, BTG2, CAB39, CCL18, CCN1, CCN2, CCN3, CCNG2, CD24, CD52, CD9,
CDH6, CDKN1A, CDKN1C, CDKN2AIP, CGRRF1, CITED2, CLGN, CLU, CMAHP, CPVL, CRY1, CRYBG1, CSGALNACT1, CTNNAL1, CXCL13, CXCL14, CYP1B1, DACH1, DDIT3, DKK2, DNAJC15, DPP4, DUSP6, EGFR, EGR1,
EGR2, EGR3, EPAS1, F13A1, F2RL1, FLVCR2, FOS, FOSB, FOSL1, FZD7, GADD45A, GADD45B, GEM, GPX3, H1-0, H1-2, H2AC6, H2BC12, H2BC5, HERC5, HLA-DPA1, HLA-DQA1, HNMT, HSPB8, IFI27,
IFI44, IFI6, IFIT1, IFIT2, ISG15, ISG20, JUN, JUND, KDM5B, KDM6B, KHDC4, LIPG, LMO3, LPIN1, MAF, MIR22HG, MS4A4A, MT2A, MX1, MYH11, MYO6, NDP, NEFH, NMB, NPC1,
NR4A1, NR4A2, OASL, PAN2, PAX8, PDLIM4, PHLDA2, PIK3R3, PKP1, PLAU, PLN, PLPP3, PMAIP1, PPL, PPP2R3C, PSAP, PTN, RAP1GAP, RBKS, RCAN1, RGS5, RIOK3, RIT1, S100A2, SC5D,
SDC4, SLC47A1, SMPDL3A, SNAPC1, SOX11, SOX9, SPAG4, SPRR2B, SYNE3, TBX3, TENM1, TFAP2B, TGFA, TIMM22, TIPARP, TJP2, TKTL1, TM4SF1, TNFRSF12A, TSC22D2, TUFT1, TXNIP, UBE3B, UCP2, WEE1,
YBX3, ZMYM5, ZNF274, ZNF430, ZNF432, ZNF91

Down-regulated or lower (91):
ABR, AKR1C3, ARHGAP32, B3GNT1, BCL11A, BUB1B, C4BPA, CA12, CA2, CAMKK2, CBS, CCNA2, CCNF, CD200, CENPF, CERK, CFH, CHST1, CLNS1A, CPB1, CXCL5, CXCL8, DDHD2, DLGAP5, DNAJC12,
DNPH1, EPRS1, ESR1, F12, FABP5, FCHSD2, FGA, FGB, FGFR3, FGG, GNG11, HBE1, HP, ID1, IGFBP3, IGL, IMPA2, JCHAIN, KDELR3, KIF20A, LCN2, LMNB1, MAGEA3, MFAP3L, MYH10,
NIT2, NLRP2, NME4, OLFM1, PAFAH1B3, PBK, PGM1, PID1, PIR, PLK1, PTGIS, PYCR1, SEPHS1, SERPINA1, SERPINA3, SIK1, SLC39A6, SLC39A8, SMYD2, SPINK1, STEAP1, SULF1, TBC1D9B, TCFL5, TF,
TFF1, TFF3, TKT, TM9SF3, TMEM109, TMEM47, TMEM97, TNS3, TRAP1, TSPAN13, TUSC3, UCK2, UGT2B15, VCAN, WIF1, XPOT
